Organism: Homo sapiens
Source: Harmonizome dataset LINCS L1000 CMAP Signatures of Differentially Expressed Genes for Small Molecules
Set type: small molecule perturbation
Association: gene-small molecule associations by differential expression of gene following small molecule perturbation
Measurement: gene expression by L1000 assay

Increased expression (21):
- JPT1 (Jupiter microtubule associated homolog 1)
- NQO1 (NAD(P)H quinone dehydrogenase 1)
- IFI44L (interferon induced protein 44 like)
- MAFB (MAF bZIP transcription factor B)
- FTH1 (ferritin heavy chain 1)
- HBB (hemoglobin subunit beta)
- CA2 (carbonic anhydrase 2)
- MX1 (MX dynamin like GTPase 1)
- SERPINA1 (serpin family A member 1)
- AZGP1 (alpha-2-glycoprotein 1, zinc-binding)
- UCP2 (uncoupling protein 2)
- NAMPT (nicotinamide phosphoribosyltransferase)
- SLC7A7 (solute carrier family 7 member 7)
- SCG5 (secretogranin V)
- HMOX1 (heme oxygenase 1)
- GCLM (glutamate-cysteine ligase modifier subunit)
- PDZK1 (PDZ domain containing 1)
- CX3CR1 (C-X3-C motif chemokine receptor 1)
- SELENOP (selenoprotein P)
- AKAP12 (A-kinase anchoring protein 12)
- TGFBI (transforming growth factor beta induced)

Decreased expression (7):
- ALAS1 (5'-aminolevulinate synthase 1)
- AMIGO2 (adhesion molecule with Ig like domain 2)
- CADM1 (cell adhesion molecule 1)
- CSF2RB (colony stimulating factor 2 receptor subunit beta)
- DPYSL3 (dihydropyrimidinase like 3)
- FBLN1 (fibulin 1)
- LRIG1 (leucine rich repeats and immunoglobulin like domains 1)

Gene set: BRD-U94846492_Quinine hemisulfate salt monohydrate_HA1E_6.0_h_10.0_um
